Gene list: CPC006 HT29 24H-prl-3 inhibitor i-40.0
Species: Homo sapiens
Database: Enrichr library LINCS L1000 Chem Pert
Set type: genes differentially expressed after treatment with a drug or compound
Resource: https://clue.io/

Up-regulated or higher (54):
- FLJ42627 (uncharacterized LOC645644)
- BMP10 (bone morphogenetic protein 10)
- INHBE (inhibin subunit beta E)
- SHTN1 (shootin 1)
- EPS15 (epidermal growth factor receptor pathway substrate 15)
- BMP15 (bone morphogenetic protein 15)
- SH3BP5 (SH3 domain binding protein 5)
- MSH6 (mutS homolog 6)
- GABRB3 (gamma-aminobutyric acid type A receptor subunit beta3)
- PMP22 (peripheral myelin protein 22)
- IQSEC3 (IQ motif and Sec7 domain ArfGEF 3)
- TBXA2R (thromboxane A2 receptor)
- CPN2 (carboxypeptidase N subunit 2)
- BUB1 (BUB1 mitotic checkpoint serine/threonine kinase)
- ALDH1A3 (aldehyde dehydrogenase 1 family member A3)
- PDPK1 (3-phosphoinositide dependent protein kinase 1)
- APBA1 (amyloid beta precursor protein binding family A member 1)
- DCAF11 (DDB1 and CUL4 associated factor 11)
- DUSP14 (dual specificity phosphatase 14)
- GNAS (GNAS complex locus)
- DR1 (down-regulator of transcription 1)
- ZWINT (ZW10 interacting kinetochore protein)
- PTK2B (protein tyrosine kinase 2 beta)
- AASS (aminoadipate-semialdehyde synthase)
- JPT2 (Jupiter microtubule associated homolog 2)
- APOBEC3A (apolipoprotein B mRNA editing enzyme catalytic subunit 3A)
- ETF1 (eukaryotic translation termination factor 1)
- ERAP1 (endoplasmic reticulum aminopeptidase 1)
- ERG28 (ergosterol biosynthesis 28 homolog)
- NPBWR2 (neuropeptides B and W receptor 2)
- PVR (PVR cell adhesion molecule)
- C1orf35 (chromosome 1 open reading frame 35)
- CGGBP1 (CGG triplet repeat binding protein 1)
- ABAT (4-aminobutyrate aminotransferase)
- C6orf62 (chromosome 6 open reading frame 62)
- MEAK7 (MTOR associated protein MEAK7)
- CD55 (CD55 molecule (Cromer blood group))
- ICAM3 (intercellular adhesion molecule 3)
- ABCA1 (ATP binding cassette subfamily A member 1)
- HESX1 (HESX homeobox 1)
- EPS8 (EGFR pathway substrate 8, signaling adaptor)
- HSPG2 (heparan sulfate proteoglycan 2)
- IGFBP1 (insulin like growth factor binding protein 1)
- BLOC1S1 (biogenesis of lysosomal organelles complex 1 subunit 1)
- GLRX (glutaredoxin)
- CLINT1 (clathrin interactor 1)
- TMCC1 (transmembrane and coiled-coil domain family 1)
- DPM2 (dolichyl-phosphate mannosyltransferase subunit 2, regulatory)
- CHD3 (chromodomain helicase DNA binding protein 3)
- ABCA4 (ATP binding cassette subfamily A member 4)
- IL16 (interleukin 16)
- AKTIP (AKT interacting protein)
- HUS1 (HUS1 checkpoint clamp component)
- AGO2 (argonaute RISC catalytic component 2)

Down-regulated or lower (58):
ABCC6, ABR, ADAMTS7, AIRIM, AK2, AMACR, ANK2, ARHGAP35, ARHGEF6, ARTN, ATP6V0A1, ATRX, AURKA, AZGP1, B4GALT7, B9D2, BHLHE40, CAMK2B, CASP10, CCK, CDC14B, CELA2B, CPS1, CXCR1, CYP2A7,
DLEC1, DNAH6, DTX2, ENPP1, FBXO11, G6PC2, GRIN1, GTF2H3, GZMK, HLF, HNF4A, HSPA1L, ITGA8, KAZN, KCNK15, MAPKBP1, MBD3, MVB12B, NRG1, NUBP2, NUDT7, NUS1P3, PLS1, PSMB10, RECK,
SLC26A1, TAX1BP1, TMED10, TMEM230, VIPAS39, YRDC, ZNF821, ZNF83
